Organism: Homo sapiens
Source: Enrichr library L1000 Kinase and GPCR Perturbations
Set type: genes differentially expressed after knockdown, knockout, mutation or overexpression of the named gene
Resource: https://clue.io/

Up-regulated or higher (300):
CHD3 C5orf22 ARVCF MAGEC2 ANKRD28 PRSS21 PGLS EXOC7 DMBT1 ST8SIA5 PIP5K1C KLF17P1 TNIP3 TARDBP CNOT1 NCAM2 DOT1L LINC03124 ZCWPW1 MGC12488 PHF2 TMSB10 CYP27A1 KL LOC100129648
XYLB DAB1 PCDHA2 LARP6 LYRM9 SPATA1 DYRK3 DNAH7 TUT1 LINC00115 MRPL13 CSTPP1 CCDC57 RAB5B HPCAL4 ARL14 KRAS RABGGTA GGA3 PPP1R2 VPS13D ZNF613 MEGF9 NAIP HAVCR1
YY1AP1 PLAGL2 CST4 RPA4 CACNB3 FOXI1 IFT88 NUP188 NPY5R HAO1 LIPC TMEM158 SRRT NDRG4 GTF2A1 FAM182B MMP16 OR7C1 MLF2 DMRT1 KAZN TCF12 IL21 SOHLH2 ZNF839
COLQ RXFP3 HRH2 HGF KRT8 ZIC4 KCNG1 C3orf36 SLCO1B1 KCNQ1DN FETUB HAT1 SUZ12 HNRNPM IKBKB IL11 SFRP5 IGKV1D-8 FCGR2A JPH2 VPS13C DNASE1L2 RAP1GAP NUP88 DHX34
CD226 MICALL2 DNAH17 GPM6B LRRC37A3 GRIK2 FPR2 DDN PTGER1 EGOT RPH3A CADM4 GFPT2 THTPA F9 GSC2 LOC100287590 GYPE SLC38A1 PROC EPB41 CHKA PHLDA3 UNC93A CACNB2
ARID4B GRM5 CES1 STAU2 USP5 CSF2 ZNF292 IL6ST ADRA2C RABGAP1L SMPDL3B HOXB9 SYNGR4 STAM2 MED31 BCL10 HSPH1 SMIM14 HBP1 DYRK1B GRAMD2B G3BP1 PKD2L2 GPR132 ABCD3
PPM1B FAM193A HPR NEUROG1 FMO6P ZFAND6 WIPI2 GUCY1A2 SOD2 SLC6A16 RMC1 NOS2 MBNL3 BCL2L14 VRTN SOX30 PHF3 OVOL2 CDC123 DLX2 CLDN1 PNRC1 NKAIN1 TGM4 FYN
PCDHB6 FABP2 SAYSD1 FBXW12 SERPINA10 FBLN2 PPP4R2 ZNF280B INTS8 RNF185 NPHS1 KDM4A PGK2 KLKB1 ZBP1 HMGCL CMTR1 LOC100294145 E2F3 KCTD17 BBS4 CYP20A1 SMARCA2 LINS1 SYNCRIP
SARAF CERNA1 CPNE6 GTF2I FLJ20712 ZP2 ZXDB SYT12 ZNF189 LOC220077 NUP214 CDO1 CD52 TRPV5 LOC100507630 TNFRSF10C SLC1A4 SGK1 EPS15L1 PIAS1 CSNK1G1 KIF25-AS1 HSD17B6 RPL35A ABCC10
LRP4 NBR2 DHX15 PKP4 SLC4A5 SREBF2 RNFT1 SIRPG GPR162 RPL7 TH ENTPD3 IL20RA PGP PPP1R10 ST6GALNAC5 PRR5 C5 MFSD11 HP PCDHGA8 PKDREJ QTMAN KIF5A IL23A
GBA1LP CNOT8 ACOX1 BMP3 TNFRSF21 NBPF10 CRYGB FCGR1BP KLK3 TNNT1 WIPI1 SUPT7L NPY4R NAP1L2 EP400 MUC1 NPPB NIPBL FGF12 RBCK1 NR2C2 CHRNB4 MICU1 BNIP2 AP5Z1
NIF3L1 PAIP1 CORT HOXC10 PAIP2B TRMO SND1-IT1 UBAP2L SMIM2 CAPZB NBR1 RPRD1A NTRK3 APOA1 CSNK1D CCL23 DPM1 IQSEC3 RORB ACADVL MAPK4 FGF8 GJA1 MOS QTGAL

Down-regulated or lower (300):
CEP350, ARHGEF11, NPC1L1, SYDE1, HSD17B1, SNRPB2, CHAF1B, KIR3DX1, SYT5, SNX29P2, AATF, MAPKAPK2, SAE1, ZKSCAN7, TBXT, AFG2B, E2F5, VN1R1, RPL37A, GOLGA2P5, MSH6, SCN7A, SIVA1, MEAF6, BLM,
MRPS28, ZCCHC8, PLCH1, SLC35F5, TTC12, PTGER3, MEST, COL4A4, BIN1, SSTR5, RPGRIP1L, HSD17B14, PSPN, ZNF207, BLZF1, CAPG, HLA-DMB, NAA16, ENDOU, RAB1A, COA7, PCMT1, ZMYM5, BCORL1, POLR1E,
TLL1, KIF25, SLC9A7, PNPLA2, LOXL2, USP9Y, TAF4B, FBP2, FIRRM, HCG4, MCM10, BHMT2, YARS2, SLC30A5, LAX1, ROBO4, OGN, UBXN6, KLRC4, BUB3, KRT84, TIA1, ZFYVE16, HYDIN, MED15,
NRP2, LBX1, H4C13, DNM1L, MYO19, GID8, CLCNKB, SLC13A3, KLHL29, POLR3K, PRSS12, FHIT, ABCC1, BBS7, PITX2, RFXAP, ZNF771, MOCS3, AASS, DUT, LRAT, ZDHHC13, JPT2, RAD51B, BEND5,
SNPH, NME1, POLR2C, CDKL2, BARX2, NPAS1, RHOC, RTL8C, DDX47, ABCD2, EHBP1L1, ZNF322P1, ERI3, TUBGCP5, PRKN, RCAN2, PKMYT1, MRPL4, NACA2, TEX28, PLK4, DERA, NDUFA9, SMAP1, ARFGAP1,
NDUFS4, RPS8, IL16, WDR4, CDC6, NRG1, CLIC5, PTPN3, TRIM36, CDY1, ATF7, PRDM13, WDHD1, KCNC3, OTUB1, CEP97, COL5A1, CDH4, GP6, POLD3, CDK2AP2, ADAMTSL2, IFNA6, DDX25, POLM,
EEF1A2, ZWINT, MZT2A, ZNF263, PCLAF, SLC43A3, BAP1, MAP3K14, NCOR1, DONSON, TMEM120B, FBXL2, CDCA3, GLI1, REV1, GABARAPL3, HCRTR1, INTS11, SUN1, DPYSL4, TRMT61A, MXD1, ARHGEF17, GAS1, CNGB3,
SCRN3, THAP3, ACSL1, TTC38, ZCCHC4, ECHDC3, FEV, MPP3, HLCS, ZBTB5, RABL6, GABRG3, CCDC86, SGK2, WWC2, ATIC, ZNF324B, ZNF3, PLGRKT, TUBA4A, ZFTA, ITGAE, ARHGAP11A, RANBP3, APIP,
AKIRIN2-AS1, MCPH1, RAN, PAX9, H2BC3, CHIA, RPS15, KAT8, RFC5, NCOA2, SRRM1, TRIM3, CCNB1, NPHS2, URB1, EXO5, CCDC181, RFC3, MTHFR, KPNA3, RNF8, LCT, RWDD1, DDT, GTF2F2,
MMP14, TFDP1, SPPL2B, CHST3, TM9SF3, NELL1, RRM2, THUMPD2, TTK, RPS14, MFAP4, SYNPO2L, CSNK1G2, APOBEC3A, ICE2, EREG, MAP3K9, SLC12A6, TOLLIP, ASPSCR1, ZNF696, FAM163A, NRDE2, WASF3, RECQL5,
EFEMP2, CASR, CENPT, EEF1AKMT3, POLR2E, FBXO4, CNGA3, FUT6, PACRG, KIF15, NAGPA, SUMO1, TNFRSF25, TAOK2, CAPN11, MYOZ1, CLDN8, FYCO1, SLC4A2, GSPT2, NPR1, DHX58, RPS17, MCOLN3, STRN,
PRPF31, SMO, DCAF15, ANGPT1, RAX, CXCR3, RPS9, PROSER1, LRPPRC, NAALAD2, COA1, NAA35, COXFA4L2, CASP8AP2, LONP1, OR10C1, MIS18A, SPC25, BICDL1, GPR135, NME7, DEPDC5, HS3ST3B1, AGK, RBMS2

Set: CAMK2D knockdown 96h PC3
